# Pazopanib

Organism: Homo sapiens
Source: Harmonizome dataset DeepCoverMOA Drug Mechanisms of Action
Set type: drug perturbation
Association: gene-small molecule associations by differential expression of gene following small molecule perturbation
Measurement: protein expression by mass spectrometry

High expression (100):
FBXO41 MAP3K1 NRP1 DNAH1 SLFN5 SCNN1A ABHD2 FAM110C NIBAN1 GDF15 CYP4V2 TRIB3 IRF9 PDCD4 KLK6 PCK2 CD63 SLC49A4 SERPINE1 ADSS1 RBCK1 CHAC1 APOB LTBP3 SDHAF4
FBXL4 SOX13 CABLES1 PLEKHN1 FSTL1 THSD4 UPP1 TNFRSF6B NT5E RBKS TSPAN3 DUSP4 NDFIP1 VWA5B2 TMEM87B GPRC5A KIAA1191 ABCC3 KCNN4 COA5 AARS1 PLEK SLC16A6 TACSTD2 DHFR
LMBRD1 H6PD SLC1A4 TENT5A MEGF8 PCDH1 MAN2C1 ZC3H6 IFRD1 FHIT KDELR2 PIGL IGFBP5 SH2D5 RNF111 ATP13A2 ZCCHC24 OGFOD2 ITGB4 LRATD2 GPT2 MOSPD3 SLC7A11 SLC38A12 TMEM231
ALPK1 SRR SERPINB1 STARD3NL ABTB2 EVL DHRS3 TBC1D14 ST6GALNAC4 NDRG1 TMBIM6 CTSH ONECUT2 FBXL20 LAMC2 HYKK QSOX1 ACSS2 CTBS DNASE2 MED30 PBXIP1 ITGA3 HAL CEBPB

Low expression (99):
- E2F8 (E2F transcription factor 8)
- EPHA4 (EPH receptor A4)
- ZNF580 (zinc finger protein 580)
- LOXL2 (lysyl oxidase like 2)
- FRS2 (fibroblast growth factor receptor substrate 2)
- KLHL23 (kelch like family member 23)
- STK16 (serine/threonine kinase 16)
- IQCJ-SCHIP1 (IQCJ-SCHIP1 readthrough)
- ZRANB1 (zinc finger RANBP2-type containing 1)
- ODC1 (ornithine decarboxylase 1)
- ARID5B (AT-rich interaction domain 5B)
- SEC14L1 (SEC14 like lipid binding 1)
- POLE4 (DNA polymerase epsilon 4, accessory subunit)
- AXIN2 (axin 2)
- SAMTOR (S-adenosylmethionine sensor upstream of mTORC1)
- LRP6 (LDL receptor related protein 6)
- TRIB1 (tribbles pseudokinase 1)
- KLHL21 (kelch like family member 21)
- JADE1 (jade family PHD finger 1)
- GPATCH3 (G-patch domain containing 3)
- ZHX3 (zinc fingers and homeoboxes 3)
- ABCB1 (ATP binding cassette subfamily B member 1)
- BNIP2 (BCL2 interacting protein 2)
- ASAP3 (ArfGAP with SH3 domain, ankyrin repeat and PH domain 3)
- KLHL25 (kelch like family member 25)
- CHURC1 (churchill domain containing 1)
- CDC6 (cell division cycle 6)
- PML (PML nuclear body scaffold)
- GALNT13 (polypeptide N-acetylgalactosaminyltransferase 13)
- IFIH1 (interferon induced with helicase C domain 1)
- HMGCR (3-hydroxy-3-methylglutaryl-CoA reductase)
- KITLG (KIT ligand)
- PTTG1 (PTTG1 regulator of sister chromatid separation, securin)
- ANKRD10 (ankyrin repeat domain 10)
- SMIM26 (small integral membrane protein 26)
- YBX3 (Y-box binding protein 3)
- SEMA7A (semaphorin 7A (JohnMiltonHagen blood group))
- JUN (Jun proto-oncogene, AP-1 transcription factor subunit)
- RASSF7 (Ras association domain family member 7)
- CDC45 (cell division cycle 45)
- ENO1 (enolase 1)
- ZNF124 (zinc finger protein 124)
- RND3 (Rho family GTPase 3)
- PPP1R2B (PPP1R2 family member B)
- PCLAF (PCNA clamp associated factor)
- CEP55 (centrosomal protein 55)
- VASN (vasorin)
- ZNF430 (zinc finger protein 430)
- ZNF600 (zinc finger protein 600)
- PRELID1 (PRELI domain containing 1)
- MT1E (metallothionein 1E)
- SBNO2 (strawberry notch homolog 2)
- MAST3 (microtubule associated serine/threonine kinase 3)
- BMP4 (bone morphogenetic protein 4)
- PER1 (period circadian regulator 1)
- SLC1A3 (solute carrier family 1 member 3)
- UBE2S (ubiquitin conjugating enzyme E2 S)
- PDE4B (phosphodiesterase 4B)
- SEMA6B (semaphorin 6B)
- FIZ1 (FLT3 interacting zinc finger 1)
- PLK1 (polo like kinase 1)
- IL10RB (interleukin 10 receptor subunit beta)
- FAM111B (FAM111 trypsin like peptidase B)
- GCH1 (GTP cyclohydrolase 1)
- DOCK11 (dedicator of cytokinesis 11)
- CDKN3 (cyclin dependent kinase inhibitor 3)
- FAIM (Fas apoptotic inhibitory molecule)
- FAM13A (family with sequence similarity 13 member A)
- SCNM1 (sodium channel modifier 1)
- TOP2A (DNA topoisomerase II alpha)
- MID1IP1 (MID1 interacting protein 1)
- BUB1 (BUB1 mitotic checkpoint serine/threonine kinase)
- MTFR2 (mitochondrial fission regulator 2)
- ZBTB45 (zinc finger and BTB domain containing 45)
- PSRC1 (proline and serine rich coiled-coil 1)
- INAVA (innate immunity activator)
- TYMS (thymidylate synthetase)
- SVBP (small vasohibin binding protein)
- CPA4 (carboxypeptidase A4)
- CCDC138 (coiled-coil domain containing 138)
- ADCK5 (aarF domain containing kinase 5)
- CENATAC (centrosomal AT-AC splicing factor)
- SYTL3 (synaptotagmin like 3)
- RAD54B (RAD54 homolog B)
- C15orf40 (chromosome 15 open reading frame 40)
- ANKRD26 (ankyrin repeat domain 26)
- CCNB1 (cyclin B1)
- TCP11L1 (t-complex 11 like 1)
- HOXB9 (homeobox B9)
- LIMK1 (LIM domain kinase 1)
- DEPDC1B (DEP domain containing 1B)
- LATS2 (large tumor suppressor kinase 2)
- AAGAB (alpha and gamma adaptin binding protein)
- MICA (MHC class I polypeptide-related sequence A)
- MTRR (5-methyltetrahydrofolate-homocysteine methyltransferase reductase)
- ALG13 (ALG13 UDP-N-acetylglucosaminyltransferase subunit)
- KIAA0586 (KIAA0586)
- KIF1B (kinesin family member 1B)
- RILPL2 (Rab interacting lysosomal protein like 2)

Link: https://pubchem.ncbi.nlm.nih.gov/compound/10113978
